# BF-52-HF07_0.1uM

Organism: Homo sapiens
Source: Harmonizome dataset NIBR DRUG-seq U2OS MoA Box Gene Expression Profiles
Set type: drug perturbation
Association: gene-drug perturbation associations by differential expression of gene following drug perturbation
Measurement: gene expression by RNA-seq

Dose=0.1uM, APOA1 Expression Enhancers;BRD2/3/4/T BET familiy inhibitor;BRD4 inhibitor targeting BRD4 (Novartis, 24871506)

Increased expression (1):
EEF1D

Link: https://pubchem.ncbi.nlm.nih.gov/compound/24871506
